Organism: Homo sapiens
Source: Enrichr library LINCS L1000 Chem Pert Consensus Sigs
Set type: genes differentially expressed after treatment with a drug or compound
Resource: https://maayanlab.cloud/sigcom-lincs/#/Download

Up-regulated or higher (235):
ABCC5, ADAR, ADCY1, ADGRF5, ADIRF, AGL, AGTR1, AKR7A3, AMIGO2, ANGPT2, ANGPTL2, ANK2, ANO1, ANXA10, APEX1, AQP3, ARG1, ARNT2, ASNS, ASPN, ASS1, ATF4, ATG3, BANK1, BCHE,
BDH2, BPHL, BRCA1, CA2, CAMSAP2, CBS, CCNB1IP1, CDCA4, CDKN2A, CEACAM1, CEACAM5, CEBPB, CEBPG, CHAC1, CLIC1, COL10A1, COL15A1, COL3A1, COL5A2, CRISP3, CTH, CXCL12, CXCL14, CYP4F3, DAXX,
DCHS1, DCLK1, DCN, DDIT3, DDIT4, DDX21, DKK3, DNAJA3, DNAJC12, EEF1A2, EIF1AY, EIF4EBP1, ENPEP, ENPP2, EPHA3, FANCG, FBLN2, FEZ1, FGFR1, FGL2, FKBP4, FOXJ3, FOXN3, FRY, FRZB,
FTO, FZD2, G0S2, GAREM1, GAS2, GCH1, GDF15, GLS2, GOLM1, GOT1, GPR65, GRAMD1C, GREM1, GSTA1, HAX1, HELLS, HERC5, HMGN5, HNRNPA1, HOMER2, HOXB7, HSD17B2, HSPA13, HSPA4, HSPA9,
ID1, IFI27, IFI44, IFI44L, IFI6, IFIT1, IFIT3, IFITM1, IGFBP3, IGFBP5, INHBA, INHBB, INHBE, ISG15, ITPR3, JCHAIN, KCNE4, KDM5D, LAMP5, LAP3, LGALS3BP, LGALS4, LPAR1, LPAR2, LY6E,
LYN, MAN1C1, MBOAT7, MDK, MFAP2, MFAP3L, MGLL, MID1IP1, MKNK2, MME, MMP11, MT1F, MT1X, MTCL1, MTHFD2, MUC5AC, MX1, MX2, MXRA5, NAMPT, NFATC3, NID1, NPTX2, NVL, OAS2,
OASL, OLFML3, OXA1L, PAMR1, PBLD, PCK2, PCOLCE, PCSK6, PDE10A, PDE8A, PDGFD, PDGFRL, PDLIM3, PELI1, PHGDH, PIK3C2B, PLA2G4A, PLAAT3, PLEKHA5, PLEKHM1, PLP2, PPIF, PRDX2, PRIM1, PSAT1,
PTCH1, RAPGEF5, RGS16, RGS5, RPS4Y1, RPS6KA5, RTN1, SALL2, SCG5, SCGB1D2, SCGB2A2, SCNN1A, SCUBE2, SDC1, SEMA6A, SERPINA1, SEZ6L2, SHC1, SHMT2, SLC12A2, SLC1A4, SLC25A14, SLC30A1, SLC38A2, SLC39A14,
SLC43A1, SLC7A1, SLC7A11, SLCO3A1, SNAI2, SPINK1, SPON2, SRM, SSBP2, STC2, STK10, SUPV3L1, SV2C, SYBU, SYT1, TCN1, TFF3, TGFBI, THBD, THY1, TM4SF4, TMEM204, TPBG, TPPP3, TRIB3,
TRIM8, TSC22D3, UGT2B15, VEGFA, VPS35, XBP1, XPOT, ZEB1, ZFPM2, ZNF586

Down-regulated or lower (241):
NTS, HACD1, NSDHL, PALLD, PTPRCAP, CD9, PRL, SFN, GPNMB, ATP6V0E2, ALDH3A2, TPSAB1, CCK, KLRK1, UBE2S, KLK11, CXCL9, KRT14, DBI, S100A7, PITRM1, ZBED2, HP, FOSB, AMACR,
GPX3, MPP1, SPP1, MAOA, AFP, TACSTD2, TSPAN5, FAM171A1, TCAF1, TARBP1, PAGE4, FERMT1, CD52, SERPINB7, GLIPR1, GALNT3, TRAF1, FOXC1, MS4A4A, AK1, FABP7, SLC15A2, PHLDA2, CNOT4, ADAMTS1,
ODC1, CRYAB, FAM107A, PARM1, C2CD2, TCTA, MREG, DAPK1, VAMP8, CLPTM1, KRT5, ACTR2, ARL6IP5, FOLR1, KLK10, SFTPD, AIM2, C1QB, ZNF274, B3GNT2, YME1L1, ZEB2, SPTSSA, GNPTAB, KCTD5,
IGFBP2, KLK8, TGM2, LTBP3, KRT19, GRB2, GLUL, TPSB2, CSTA, ODAM, FN1, SERPINB2, OLIG2, PCP4, CXCL13, GAS1, PRPF40A, MBD2, FURIN, SQLE, S100A10, ATP8A1, TARP, LCN2, ACSL3,
C1QA, MAL, HSPB1, CRIM1, CAVIN2, TRAPPC3, TM4SF1, DNM1L, ROBO1, KDM3A, RNF167, ACP5, CTSB, NPR3, EMP3, VSIG4, ETHE1, ALDH1A1, PKP1, HMGCS1, CYBA, RHOB, KRT6A, MMP12, CD84,
TPD52L1, CAPG, NME4, KCNN4, FAM3C, SERPINA3, KMT5B, DSP, CTTN, CES1, FUCA1, KYNU, SERPINE2, SATB2, IL33R, KRT15, GSTP1, CD59, PCYOX1, PGC, MSMO1, QPCT, CD177, YPEL5, ARHGEF3,
IDI1, NCKAP1L, MYO5A, KLHL21, HTRA1, RRAS, CXCL8, S100A8, LCK, SYT17, CCL18, CKS2, KRT16, MAP7, NUSAP1, KLF10, CYFIP1, CASP3, SPRR1B, CST7, LAG3, IGHMBP2, ST6GALNAC2, MGAT2, TPM4,
ADA, MSRB2, CD38, CD151, GLS, CLIC3, CSTB, PFKL, FOS, AHSG, KLK6, RARRES1, AP5M1, CENPU, UQCRH, GALNT1, CLCA2, S100A9, NDRG1, FSD1, TNFAIP3, HSD17B12, ABHD4, ANGPT1, DPM3,
LSS, DAAM1, ENC1, PLOD2, CHI3L1, PSMD3, SLC1A3, PARD3, APOBEC3B, IRF2, ITGAE, LZTS3, PRF1, G6PD, CLU, STUB1, MAMLD1, RAD23B, SFTPA2, NLK, GZMB, WWTR1, RAP2A, LGALS3, MYB,
LTF, IKBKE, DLST, PRR7, RDH11, BCL2A1, CD2, THAP12, EPHX1, BSG, STK26, ZNF185, PLA2G15, SFTPC, PEX11A, CCL20

Gene list: Avasimibe
